Organism: Homo sapiens
Source: Enrichr library LINCS L1000 Chem Pert Consensus Sigs
Set type: genes differentially expressed after treatment with a drug or compound
Resource: https://maayanlab.cloud/sigcom-lincs/#/Download

Up-regulated or higher (245):
ABCA5, ABCC5, ACP6, ACTC1, ACTN1, ADARB1, AKAP12, AKR1B1, AKR7A2, APOBEC3B, ARMCX2, ASAP2, ASPM, ATP13A3, ATP2B4, B3GNT2, BCHE, BPI, BTBD3, CA8, CADM1, CAMP, CAPN7, CAPRIN2, CAPZB,
CASC3, CASP2, CCL18, CCNA2, CCND2, CCNF, CDC20, CEACAM8, CENPF, CKAP4, CLIP2, CNN3, COG7, COL1A2, CORO2B, CRISP3, CRNKL1, CSRP2, CTDSPL, CTPS1, CYP4F3, DACH1, DCT, DDOST, DLD,
DLGAP5, DLST, DMXL2, DNAJC9, DNM1L, DNTT, DONSON, DPYD, E2F2, E2F6, ECPAS, EED, EFNB2, EHBP1, EIF2S3, EIF4G3, EIF5, EMX2, ENO2, ERAP2, ESF1, ESR1, FAM3C, FAR2, FBXW2,
FEN1, FHIT, FKBP11, FRMD4B, FUCA1, FUS, FXYD3, GALNT1, GALNT12, GANAB, GBP1, GNAS, GPI, GPNMB, GPR88, GSAP, GSDME, GYG1, GYS1, GZMA, GZMH, HLA-DQA1, HLTF, HMGCS1, HNRNPL,
IGF2BP3, IMPDH2, INPP4B, KANK2, KCNK3, KCTD7, KDM3A, KIF15, KIF1B, KIF20A, KLHL9, KYAT3, LAMA4, LAMB1, LAMC1, LCP2, LDHB, LEPR, LMO4, LRBA, LRIG1, LTF, LUM, LYST, MAMLD1,
MAP3K4, MCM2, MCM3, MCOLN1, MEIS1, MEIS2, MICALL1, MLLT11, MLPH, MRPS16, MS4A3, MSL1, MYB, MYH10, MYO5C, NAA15, NBPF10, NCAM1, NCKAP1L, NEFM, NEK7, NETO2, NFASC, NID2, NOP2,
NOP56, NOTCH2, NR3C1, NRCAM, NRIP3, NRN1, ORC5, PACSIN2, PALMD, PARD3, PAXIP1, PCDH9, PCGF2, PCNA, PCP4, PDAP1, PDLIM1, PDLIM2, PEG10, PFKL, PIP4K2B, PIP5K1B, PLK2, PMEL, PODXL,
POLR2J, POU4F1, PPFIA4, PRC1, PRPF19, PRPF8, PRSS21, PRUNE2, PSRC1, PTTG1, RACGAP1, RAD23B, RARRES1, RELN, REXO2, RNF144A, RRBP1, RRM2, SCARA3, SCYL3, SERPINB2, SERPINE2, SLC47A1, SLPI, SMAD1,
SMARCA1, SOCS2, SORBS2, SPOCK1, SPP1, SPTBN1, SRSF1, SSR3, ST6GALNAC2, STAG3, STK32B, SYCP2, TACSTD2, TARBP1, TASOR, TBL1X, TBX2, TCAF1, TCL1B, TGM2, TKTL1, TMEM106C, TMEM147, TMEM158, TMEM230,
TMPRSS3, TMX4, TOP2B, TPX2, TRAPPC3, TSEN2, TYMS, TYR, U2AF1, UQCRFS1, VAV3, VCL, VDAC1, VTCN1, WWTR1, YKT6, ZFP36L2, ZIC1, ZNF146, ZNF22

Down-regulated or lower (245):
CDKN1A, ZNF586, SPON2, SOCS1, ATP6V0B, ETS2, ATF3, NOSIP, STXBP2, CORO1B, MRPL13, LIMS1, TGIF1, EEF1A2, TFF3, MAFB, TGFBI, OLFML3, SERPINA1, SFN, MFAP4, SPINK1, HMGN3, CCK, CXCL2,
RUNX3, DNAJA3, SLC7A11, P2RX5, FILIP1L, UST, CTSH, TP63, GPX2, CTSZ, TIMP2, ATP1A2, NAT2, MT1X, MICAL2, DSG3, TMEM45A, DMBT1, ACD, HSD17B2, CFD, GREM1, CCR7, MMP3, IL7R,
SLC19A2, NAT1, FSCN1, ADH5, ITM2A, PAQR3, ISG15, R3HDM4, SERPINF1, FCGBP, DCTPP1, WFDC1, SUPV3L1, CLEC2B, AZGP1, TMT1A, PDGFD, DNAJB4, ATP10B, MRPL18, TCF7, HMOX1, DNAJB9, CCL19, GSTZ1,
ZG16, RNASE1, CTSE, PIK3IP1, SHB, UCP2, S100A7, HSPH1, MMP10, EAPP, PLAAT3, CEACAM5, ABHD6, JPT1, AIP, GSPT2, S100A2, CFI, ADAM28, HSPA1A, FERMT1, AREG, LGALS3BP, AXL, SLC30A1,
HERPUD1, CASP1, OGFRL1, GPR137B, TXNDC9, CEACAM6, RIN3, CREM, CH25H, AOC1, CXCL14, IFIT1, APOD, SYNM, CA2, PID1, DCHS1, KLF2, AQP3, LEPROTL1, PRRG1, ZBTB18, SRC, MT1H, CPA3,
PPP1R16B, CRABP1, CASP4, TSPAN8, AKR1C3, RGS13, HBB, SNX11, TMEM176A, TLR2, COXFA4, IL1R2, EPHX1, KRT8, TFRC, CYTIP, ZW10, RETREG1, TGFA, TPSAB1, HSPA8, THBS1, SELENOW, SYNGR2, SLC39A8,
TOB1, GDF15, SKAP2, ABCC3, HOXD1, FPR1, LYZ, GALNT6, C3, VAMP8, IFI27, SPINT2, HSPB8, FCGRT, UBE2B, SLC35F2, NUPR1, SARAF, PDCD4, MT1E, MUC2, ADORA2B, GSTM3, SAMSN1, AKR1C1,
PROCR, PIP4K2C, MYRF, MFAP2, EFHD1, SH3BGR, IL6ST, TYMP, SERPINA3, COPS8, EZR, CEBPB, LGALS4, PLAC8, MT1M, FKBP14, ZFPM2, TNFAIP6, HOXC6, ASS1, DNAJB6, TUBB2A, RNASET2, DEFA5, GCC2,
SDC1, CYP2J2, DSE, TRIM22, PELI1, FBXO11, ACSL5, SPRR2B, SPINK4, HS3ST1, IRF7, DDX21, SLC38A1, SPINT1, PRODH, AQP1, CLTB, RAB29, FMO5, ACKR3, TES, TF, SESN1, MMP11, OLFM1,
TMEM176B, SELENBP1, MT1F, MT1G, CLCA1, WDTC1, IFNGR1, CD55, IGFBP4, S100A9, PPDPF, EVI2A, KRT20, ADIRF, IL10RA, LEFTY1, COMP, FABP4, CPT1A, LSM5

Set: Naproxen
